Gene list: Serum Amyloid Vitamin A-Dependent GSE122471 1
Species: Mus musculus
Database: Enrichr library RNAseq Automatic GEO Signatures Mouse
Study: GSE122471
Set type: genes differentially expressed between conditions of a GEO RNA-seq study

Up-regulated or higher (250):
Spns2, Mansc1, Ephx1, Rbp2, Nr0b2, Nxnl2, Alcam, Dnajc10, Gkn3, Slc39a13, Cgref1, Ctsh, Dhrs1, Tvp23b, Cyp3a11, Padi2, Mnmip1, Nrg4, Nr1i3, Echdc2, Gip, Bri3bp, Ggh, Foxq1, Scamp5,
Slc35h1, Ncmap, Gstt1, Cd24a, Cthrc1, A4gnt, Lypd8l, Cym, Sox9, Gstm7, Ugt2b5, Slc9a4, Chad, Trpv6, Retsat, Fth1, Gsta2, Efcab14, Gm5699, Ufsp1, Rragd, 2810459M11Rik, Ndnf, Gsta4, Lpar2,
Lpo, Aqp5, Aadac, Mug1, Fndc10, Umod, Mxd4, Shisa2, F5, Ces1e, Apoc2, Adh1, Pbld2, Gstm1, B4galt4, Cda, Onecut2, Armcx6, Tor1b, Galk1, Asb16, Slc12a8, Slc40a1, Pde2a, Elapor1,
Mia3, Ddc, Ahcyl1, Muc6, Hpn, Acaa2, Rabac1, Bpnt1, Slc30a10, Akp3, Tspan33, Slc4a5, Rdh7, Mcmdc2, P3h4, Fbp1, Rap1gap, Vkorc1, Ugt2b35, Zfp667, Tspan13, Acacb, Runx1, Afp, Slc35a1,
Prdm16, Apoc2l, Nkx6-3, Sp5, Alpi, Atp7b, Slc46a1, Hsd17b13, Gstk1, Leap2, Chrm1, Bace2, Adam28, Arfip2, Wfdc2, Slc50a1, Adgrg1, Golm2, Trim46, Pycr1, Paqr7, Sult6b2, Bco2, Ttr, Cybrd1,
Slc5a11, Vmac, Pdx1, Rsph9, Tpd52l1, Rac2, Acot12, Pdxk, Megf11, Prom1, Gde1, Hilpda, Clu, Chrm3, Cyp1a1, Gstm4, Ephx2, Entpd4b, Ppic, Muc5b, Scarb1, Ugt2a3, Galnt6, St8sia6, Gga2,
Otop3, Pgc, Cfi, Slc25a45, Gata4, Apoc3, Cyp2b10, Foxred2, Ccpg1, Cyb5r3, BC026585, Slc2a2, Acsm5, Asb11, Prss8, Gstm6, Bche, Upb1, BC048546, Pacsin1, Hdac11, MARC2, Slc25a47, Tcaf2, Vwce,
S100g, Cdr2, Eya2, Tnfrsf23, Prxl2a, Chgb, Dao, Nherf2, Cd81, Zfpm1, Ms4a10, Gstm3, Prap1, Copz2, Tmem263, Rhobtb3, Cyp3a25, Chga, Ncoa4, Slc19a3, Homer2, Adh4, Fabp1, Slc28a1, Kctd14,
Hgfac, Galnt7, Casp6, Gpr155, Gimd1, Arg2, Cbr1, Itm2c, Soat1, Gne, Creb3l1, Itih2, Isg20, Liph, Col11a2, Ces1f, Enc1, Fkbp9, Cd44, Entpd4, Rec8, Tmem135, Creb3l4, Gpr180, Pgrmc2,
Cyp2c66, Cyp2c68, Ephx4, Reg1, Cyp3a41b, 2310057J18Rik, Sftpd, Myrf, Pam, Tff2, Furin, Tm4sf4, Mup6, Adh6a, Tmem45a, Gsta1, Wfdc18, Fam234b, Sardh, Nkx6-2, St3gal6, Cftr, Ces2g, Khk, Col9a3

Down-regulated or lower (250):
Cndp2, Mgat4c, Ttc22, H2-DMb1, Ugcg, Cd38, Hoxb8, Slc7a7, Pip5k1b, Bend7, Sox13, 1700025G04Rik, Lap3, Nipal1, Septin11, Mep1b, Saa2, Ptprj, B3gnt7, Hnf4a, Gjb3, Adk, Klf5, Slc34a2, Myzap,
Gnai3, Nsdhl, Cdkn2b, Slc3a1, Cln8, Enpep, Ccng2, Aplp1, Srd5a2, Cast, Mxd1, Apol7a, Rundc3b, Relb, Stom, Rnasel, Adgrg7, Ceacam20, Plcd1, Gpr160, Myo5b, Aoc1, Pdlim2, Dsg2, Hoxc6,
Hsd17b2, Gm2098, Naip1, Zbp1, Abcg2, Slc52a3, Il18bp, Lrp12, Bspry, Slc10a2, Slc25a24, Endod1, Tmem117, Sack1h, Card9, Hoxb9, Dpp4, Camk1d, Slc9a2, Susd2, Cgn, Slc30a4, Muc13, Arap2, Ms4a8a,
Apol10a, Bex1, Casp8, Rnf152, Mtmr11, Mfhas1, Net1, Snx9, Sack1f, Eeig2, Slc30a1, Tmem236, Atp6v0e2, Ttyh3, Gm7694, Dtx3l, Krt20, Cyp4f40, Upp1, Ddah1, Tiam2, Abat, Tat, Axin2, Mtm1,
Vsig10, Prss23, Ceacam1, Clca4a, Anpep, Tlr1, Elf4, Saa1, Gdpd1, Dpep1, Muc17, Tnfaip8l2, Card14, Scin, Myo1d, Efnb2, Ifit1bl1, Cd74, Tgm2, Ereg, Ptk6, Abcb1a, Prss30, Tpsg1, Slc1a1,
Rp2, Septin5, Mgam2-ps, Cnnm4, Iqgap2, Camk2d, Pls1, Smox, Map3k6, Ipmk, Atoh1, P2ry2, Slc13a2, Dsc2, Nol4l, Mep1a, Chic1, Muc2, Slc5a8, Cldn23, Lhfpl2, Nudt4, Gm5431, Jarid2, Tmem238l,
Pof1b, Mapk6, Hrh1, Clec2h, Satb2, Slc41a3, Parp9, Ifi47, 1810065E05Rik, Btnl4, Nos2, Ptprd, Trim15, Gzmb, Osr2, L1cam, Slc71a2, Hk2, Clca4b, Nkain1, Bcl2l15, Tmigd1, Pawr, H2-Aa, Mall,
Parp14, Psen1, Naaladl1, C2, Slc25a22, Ppfia3, H2-DMa, Defa20, Casp4, Myrfl, Slc46a3, Cldn4, Ptprh, Glipr2, Srxn1, Pde9a, Eps8, Hsd17b7, Xk, Npas2, H2-Eb1, Slc6a14, Xpnpep1, Hnf4g, Carmil1,
Trim31, Gsdme, Fyb2, Emp1, Stard4, Ca4, Cxadr, Gbp2, Fabp6, Lratd1, Slc7a9, Gpa33, Slc51a, Lpcat4, Hoxb7, Rfk, Malrd1, Npc1l1, Trp53i11, Duoxa2, P2ry4, Pcsk9, Dgka, Gsdmc2, Gk,
Ocm, Xpnpep2, Cubn, Atp11b, Serpina1b, Parp12, Stat1, Iigp1, Slc25a48, Adamdec1, Hepacam2, Tmcc3, Nr1h4, Tgfbi, Siral2, Hoxc8, Duox2, Guca2a, Wasl, Ptprr, Foxo6, H2-Ab1, Trim10, Ido1, Pmp22
